# BRD-K17412949

Organism: Homo sapiens
Source: Harmonizome dataset LINCS L1000 CMAP Chemical Perturbation Consensus Signatures
Set type: small molecule perturbation
Association: gene-small molecule associations by differential expression of gene following small molecule perturbation
Measurement: gene expression by L1000 assay

Increased expression (168):
MAPK9, ANKS1A, ACVR1, APPBP2, SMC3, NABP1, RNF4, CEP170, HADHB, SCAF8, CCL21, GUCY1A2, WDR59, SLFN12, WIPF1, NUP153, CSN2, PCDH17, DUSP6, AVL9, CYTIP, MAGEF1, SERPINB1, AIM2, RPAP3,
VPS13C, ADAMTS1, STX6, ITGA4, GIMAP4, STAT5A, OPA1, DPY19L4, RAP1A, ZNF217, TRIM44, BLTP1, CP, DCTN6, WWC3, SOX17, GIMAP6, ASXL2, FADD, TFPI, MRAP, TRIO, THAP12, MAP4K3, AHR,
KCNJ2, NAA40, DYNC1LI2, GPR171, LY75, STX18, TTC28, PTPN12, CLIP1, LXN, KIF2A, RCAN2, SPRY1, BTN2A1, REV1, TMEM212, PTPRC, LIMA1, JUN, FTSJ1, RHOQ, PFDN4, PTGIS, YES1, SLC25A24,
SKIC3, CD46, SNX1, LAPTM4B, SEC14L1, NISCH, AMOTL2, HNRNPA3, WFDC2, SPART, CCL19, ERC1, SPG11, IDO1, OLFML3, NEMF, RALBP1, COL6A1, KCNH6, ZSCAN18, MPZL1, MARCHF1, MYCBP2, RSF1, SCNN1A,
HTATSF1, SSX1, SRPK1, LONP2, S100PBP, EHD3, MEAK7, CD38, BACE1, UTP11, ZMYM4, MEAF6, RAB7A, CTSK, RNF44, ECT2, CHD9, TCERG1, FZD1, FN3KRP, MCM2, IFNA6, OLFML1, PSMG2, FBXL5,
MXRA5, FNBP4, DCPH1, GLS, CH25H, BBS1, SETD6, CCND1, RASSF9, RECK, KCNB2, SLC20A1, KMT5B, HEY2, IBTK, SMARCA4, FABP4, STK17A, NAA15, INTS9, PTPN22, CFI, RCBTB1, PDS5A, DNAJC13,
DUSP5, ACSL4, PIK3R4, ZNF135, SP2, KCTD14, DCUN1D1, EOGT, CREB5, FLOT1, BICC1, ZFPM2, MGAT2, FOSB, DHX15, ANXA7, SOCS3, PTPN2

Decreased expression (352):
PKMYT1, PYCR1, ADAP1, NCAPH2, SDF4, CASZ1, MBD3, OGFR, COPE, BMP8A, ABCB8, TXN2, TRABD, SSNA1, LMF2, GPC1, P2RX2, SGSM3, GRK2, TMED3, FZR1, ILK, BSG, SGTA, CTSD,
NPDC1, DOLPP1, PLD3, RPS9, CLPTM1, EMC9, PTCRA, GALR3, RANGAP1, GNB2, SMPD2, MAP3K10, SH3GLB2, MED9, FAM53B, GFUS, ABCD1, DGAT1, TOM1L2, BBLN, ANGPT4, ST6GALNAC4, KREMEN2, CENPA, ARVCF,
DNAJA4, E2F1, AGPAT3, TRIM15, ATOH1, GPX4, MCAT, GUK1, ZMAT5, CALM3, VILL, H1-10, PLEKHJ1, ATF4, GCAT, EFNA3, TACR2, LOXL3, RHBDD3, BAIAP3, SCAMP2, CHPF, AP2S1, MST1R, FNTB,
CA5BP1, DTX3, GNAI2, SIGLEC5, NRBP1, MKI67, LSR, ARHGEF16, OAZ2, ADAM15, CREB3, TRIM25, ABHD17A, MTMR12, DRG2, MYBL2, ADAMTS13, CYP46A1, HNF1A, RECQL4, PPDPF, ARSA, POLR2D, ABHD8, ZBTB48,
BCL7C, CDCA3, MAPK3, SLC30A3, FKBP8, HP1BP3, MTG1, DPM2, MAPK11, AMBN, MGAT1, SLC8B1, GMPPA, GPS1, ITPKA, ATP2B3, EPHB4, ADISSP, ADTRP, HGH1, AAAS, POLR2F, PPCDC, SLC15A3, TEF,
SAMD4B, P4HB, SERF2, NECAB2, PFKL, POLR2J2, R3HDM4, SLC5A2, SYT5, SZRD1, IL17RC, SPR, PML, SH3BP2, PCBP3, SLC16A3, GCGR, HLA-G, CCNP, EIF3K, FSD1, KCNQ3, PTOV1, PLA2G10, KPTN,
TRIM46, CCDC85B, USP5, NSMF, SLC25A22, NKX2-5, ISOC2, CEBPA, CDC37, SBF1, TRMU, NHLH1, POLR2J, SNN, AIRE, TTLL12, CAPN9, TAOK2, NTSR1, GNG4, UBE2M, FURIN, EVL, ELP5, FBXL6,
ZNF771, CYB561D2, ADRA1B, MVK, XRCC3, POLD1, PILRA, VAV2, WDR62, SACK1E, OAZ1, ERI3, PYY, PSAP, UQCRC1, ACOT7, LRRC75B, CIB2, MAZ, RXRA, GDPD3, GDPD2, ATP5F1D, H1-0, AKR1A1,
MPST, PPP5C, CDT1, FANCC, CENPM, BEST2, CXXC1, TMEM59L, LRP3, PLPPR2, MRTFA, SMG9, CARS1, TEDC2, PYCR3, EIF4EBP1, SLC25A1, GRM2, THOP1, XRCC6, ATAD3A, TOLLIP, POLR2L, NXPH4, ACOT8,
CAMKV, MOSPD3, ABCA7, RAC3, NFKBIB, RNH1, RPS6KB2, COL4A2, SNX11, ATXN7L3B, RNASEL, CD5, FGF22, ATP6V0D1, NCAPH, FGF6, WNT10B, BTNL8, INTS1, UBE2S, SLC3A2, PTMS, DGKZ, FPGS, BNIP1,
TRMT2A, MNX1, PLEKHM2, AKAP8L, PHEX, MPDU1, NPAP1, POLR2E, GRIN2C, GNMT, KRI1, MVD, MAP2K2, AMHR2, ZNF335, PPP2R1A, ZFPL1, ADAM11, KDELR1, TMEM45A, MAN1B1, SMARCB1, MAPK8IP2, VIPR1, JOSD1,
CLIC3, IFRD2, RFX2, TPRA1, THOC5, PLK1, SLC4A3, PIP5K1A, H1-3, NUBP2, CDC34, BAIAP2, HSPBP1, CACTIN, SUPT6H, IDUA, TECR, SULT4A1, POLDIP3, HTR1D, IRF2BP1, MYT1L, FUT6, RABL6, PSKH1,
ZBTB7B, NADK, TMEM259, RNPEPL1, ANTKMT, KLHL18, BRINP3, CBX4, NAPA, BRSK2, RHOG, EPN1, MMP17, ARHGDIA, SLC7A4, EDC3, WNT4, GRINA, SRPK3, AURKAIP1, ILKAP, GRAP, PCYT2, FUT3, NKX2-8,
SLC29A3, FLAD1, SKA1, CSDC2, NDC1, PLXNB3, GMDS, GID8, PPP4C, CENPO, PPP2R5D, RABAC1, ADGRB2, DNAH6, CLDN18, AAMP, DUSP8, BRME1, ZC3H3, MAGEB2, SLC9A1, CCK, B3GALT5, GKN1, DNAJC4,
CLDN15, PLP1
